Gene set: CRCGN016_MCF10A.WT.HP_24H:A19
Species: Homo sapiens
Database: Harmonizome dataset Carcinogenome Chemical Perturbation Carcinogenicity Signatures
Description: n-hydroxy-2-acetylamino?fluorene 99.91 um perturbation at 24 h in MCF10A.WT.HP (Carcinogenome)
Set type: small molecule perturbation
Association: gene-small molecule perturbation associations by differential expression of gene following small molecule perturbation
Measurement: gene expression by L1000 assay

Increased expression (1000):
WIF1, CDPF1, RAP1GAP, WFS1, MTHFD2, DNAJB2, HMOX1, KLHL21, RGS2, LRP10, CHAC1, TXLNA, GLRX, ABHD4, DYRK3, CCDC92, FOXO4, POLD4, PHF21A, SQSTM1, DUSP14, ARHGEF2, PCK2, CALCOCO1, TERF2IP,
CARS1, PLA2G15, TES, TICAM1, BSDC1, PPP2R5B, ADRB2, CHIC2, TXNRD1, CANT1, LOC128125814, NOTCH1, KEAP1, FAT1, DDB2, FUT1, CEBPG, IST1, PRAF2, GFPT1, GCC1, SLC7A11, PLEKHO2, PHLDA3, ALAS1,
TUFT1, ARMCX3, NOSIP, TMEM127, GABARAPL1, AEN, BLCAP, HERPUD1, TRIB3, PLEKHM2, ARAP1, GARS1, SLC3A2, TMUB2, CSRNP2, P4HA2, NUPR1, SNX11, TMEM40, YARS1, NFKBIE, IRF9, AARS1, STX5, MICALL1,
FYN, ATF4, MINDY1, SARS1, FDXR, SLC1A4, VSIG2, TSC1, FHL2, CERK, SKIC2, GPC1, YIPF1, PMAIP1, SLC6A9, KIF3B, HYOU1, TRIB1, AP1G1, TRIM8, GAA, RABEP2, COG4, STC2, AMOTL2,
IPPK, WIPI1, WBP1L, RABAC1, INPPL1, ABCB6, CHMP4B, NDEL1, ZNF212, KPTN, PGPEP1, CAMTA2, FICD, KRT34, GTPBP2, VPS11, IFRD1, H2BC21, SERPINB8, DDX10, TFE3, UBQLN2, ZCCHC8, ARMCX6, METTL22,
NFE2L1, OXSR1, FBXO42, CCPG1, LOC114841035, ATF3, IRGQ, WDTC1, CDK5RAP3, SPSB3, KDM6B, NLRX1, ATMIN, ATG9A, BBC3, LARP6, TRIM45, ABCC5, RABGEF1, KDM5A, CTSL, STX4, NUCB2, MARS1, RAB3GAP1,
WHRN, STK10, VGLL4, IRF7, TMEM39A, PAOX, ZBTB17, PTGS2, PPP1R15A, STAMBP, EXOC3, MOK, SIN3B, TPST2, PRKRIP1, APBB3, CMTR1, PLK3, TRIM62, EPHA2, ZRSR2, PXDC1, GOLGB1, TTC4, H2AC6,
ULK1, GDPD5, TMCC2, STXBP2, ITPKC, RNF220, PHGDH, UNC13A, LIN37, KRT16, DNAJB9, TNFAIP1, UBAP1, EGLN2, BCL2L13, ATOSB, IP6K1, MYL6, ARHGEF5, SPATA2L, CAB39L, TBL1X, PLEKHF1, ZBTB48, CASP9,
CADM1, ASNS, MXRA5, INPP1, SLC1A5, RING1, LIMS2, NUP58, ATP6V0A1, HEATR6, PICK1, CLBA1, ADAP2, CACFD1, TOM1, LYPD3, CDC34, NIT1, AP5Z1, WHR1, ADO, RNF39, KCNK1, TMEM59, MACO1,
XPOT, CCS, INHBE, ATG2A, RAB11FIP5, ALOXE3, ABCC1, SIL1, POMT2, KRT17, KATNIP, MAP1LC3B, FBLN2, PSG5, SPSB1, CLDN4, COMP, SCAND1, NCBP3, SMG5, KRT6A, PYCR1, PDGFA, CLTCL1, KCTD17,
SLC7A10, OSGIN1, GMPPA, TEX14, RNF187, PODNL1, DYNC1LI2, STXBP1, LONP1, ATG101, TNIP1, TECPR2, SHFL, WARS1, TWF2, SDC3, RRAGC, CTC1, BLVRB, MUL1, DIP2A, THAP3, SLC12A4, RNF103, BCAS4,
SPECC1L, FAM53C, C6orf89, ULBP2, IFT20, RUSC2, OSBPL2, GABARAP, COPZ2, EHD1, DZANK1, HIVEP3, CYP4F11, FBXO2, COX7A1, KIAA1614, LOC102724560, PKP1, ZFAND3, RBCK1, GMEB2, TTC17, CD2BP2, UBXN6, MCOLN1,
N4BP1, ABCF3, CYTH2, LOC127933115, NCF2, DAAM2, DMPK, BRAF, N4BP3, RNPEPL1, ZBTB43, KRT23, NAA60, PSAT1, SERTAD3, ZNF14, DXO, IQSEC2, CERS4, LMTK1, DUSP8, PI4K2A, TIMM44, ATG13, GDI1,
TBX21, DAPP1, KLHL24, CEBPA, NDST2, VPS37C, RAB11FIP1, G6PC2, BRINP1, NR5A1, SAMD9, ROM1, TYROBP, EIF4A2, CNPPD1, ARID3A, ELAVL3, GOSR2, NECTIN2, PLCH2, STK38, R3HDM4, CBX4, TRAFD1, LTBR,
TLE3, GADD45A, COL8A2, RELB, CEP164, MEF2D, C2CD3, MYLK, DOHH, INPP5K, TJAP1, KCTD5, ADGRG1, ZNF446, SHMT2, NINL, CYB5R2, FBXW4, DSG3, FAM13B, NSD1, SUCO, MTMR3, ZNF768, SSTR3,
DRAP1, RIOK3, SLC9A1, ARFGAP1, VAT1, SPRR2B, OSBP, STX8, LOC124904942, AOAH, RBM6, CNPY4, ABCA7, GOLPH3L, SNX6, TAGLN, ARID5A, SLC9A5, FHIP2B, GOLGA1, NOP10, STARD5, WIPI2, TUT7, YPEL5,
ATPAF2, THBS3, PSG2, ZMAT3, RUNDC3A, SEMA6C, PRSS8, HDAC5, TMEM45A, TMEM94, EIF2AK3, LZTR1, FXR2, B3GNT3, PRSS23, WDR13, IER5, PFKFB4, TCEA2, SH3BP5, ZC4H2, PNPLA6, AVPI1, BCL2L1, PRKAB2,
LRRC32, UGDH, PBXIP1, AMN, TP53BP2, IL36RN, CTSF, JUN, FSTL1, TIMP2, RABGGTA, UBXN7, CDR2L, NXN, SYNRG, COL4A5, TBX3, CAVIN1, TNFSF9, KRT6B, KLHL18, ISG15, MOSPD1, REXO2, CTF1,
OPLAH, CDIPT, SLC50A1, CDKN1C, UBXN1, ZNF358, CPTP, KIAA0319, KRT3, RASAL1, LUZP1, RUBCN, EPHB3, MARCHF2, EFNA1, UFM1, ALX3, IQCB1, TEAD3, NME3, POLL, ZNF821, HBEGF, HIF1AN, TARS1,
HMGCL, PWWP3A, RBM22, DAPK3, ADH7, CLCN7, RNF40, NMRK1, PUM1, PIP5K1C, MED13, ORAI3, YTHDC1, CTIF, PLD2, GGA1, CSRP1, PJA1, MARCHF3, SIK2, TRIM16, MUC13, UBE2L6, PTPN1, RNF25,
PRX, PRR14, SBDS, COL5A1, LRRC36, LPGAT1, RCE1, BCORL1, DDX42, CRISPLD2, IL1RAPL1, TMEM212, TTC38, ZC2HC1C, PCDHA10, BTG1, MZF1, AGER, RETREG2, ARSA, FBN2, SH3GL1, HSPBAP1, ZNF444, FGR,
TMEM140, SEC24C, ABCG1, EIF4G3, GALNS, SLC30A1, SOX9, ISG20, OVCA2, IRF6, CDC42EP1, SUGP1, TSNAXIP1, CLCN4, VPS9D1, GATA2, RBM15, IDUA, DDA1, ULBP1, PLA2G6, CNTN2, RAB6B, HGSNAT, PDCD1LG2,
MSX2, YPEL1, IQSEC3, CRCT1, INKA2, RALGDS, SLC39A2, NBEAL2, ZNF638, ZFR2, LSR, ZNF783, PTBP2, TAOK1, CEP104, ZBTB40, RDH16, PLA2G4B, MARK2, NINJ1, ABHD8, TRIOBP, ACTC1, TM9SF3, GPR153,
PLPP2, GAS6, DDRGK1, TGM3, LOC124906748, MAFG, PPL, PARP12, WNT5B, NAA40, ATG4B, PPP1R11, NECAP1, CES1, ATP4A, GTF3C1, ZBTB22, CCL3L3, FNDC4, CRX, SLC38A7, APOL2, CSF2, RND3, TFIP11,
TRIM29, MFAP2, MAGEL2, ZCCHC24, ELL, AIRIM, TMEM268, DKKL1, RYBP, PPP1R13L, PSG6, KIFC3, EIF4EBP1, MBD1, HDLBP, MPPED1, ATP8B1, IGF2R, GTPBP1, INPP5B, OXCT2, KLC3, GPX2, INTS3, B4GALT4,
HECTD4, BTRC, IL4R, RASL11B, ANXA8L1, ZC3H12A, NRBF2, KRT24, PDE1C, SEC31B, RAB8B, GAST, TXNDC15, GNL1, IGHMBP2, TUT1, TMPRSS5, TRPA1, SYP, GHRH, PLD3, CELA2B, MUC3B, TENT2, CDIP1,
TTLL1, UNC5B, TRPV5, SPINT1, GON4L, ZNF611, EML3, IL36G, H2AC19, NOP53, SIK3, WIPF2, SLC25A20, SH2D2A, KIF17, PYGB, GGTLC1, ELMO3, MKNK1, CSNK1E, PIGV, HAMP, CLDN17, RSF1, AGPAT4,
LRIG2, INPP5J, SLC2A6, CARD9, USP47, BPGM, RFNG, MAP2K3, CYP1A2, CDKN2B, TTBK2, MPST, DGCR8, CASZ1, POMGNT1, TOB1, HS1BP3, ATG2B, HCFC2, ABCA5, ARMH3, CHMP1A, TRPM4, CYP26A1, RNF122,
APOL6, RGL2, RND1, FAM174B, KDM4A, SPI1, CYP21A2, FLNC, SLC12A6, ARFGAP3, COLGALT2, EFEMP2, MED8, MAP3K20, PI4KB, SYNPO2, GPR137B, CYP11B2, IFI35, BRD4, LYRM1, YJU2B, SLC2A10, WDR41, NAGK,
LRRC41, HSD17B6, B3GALT4, CNKSR1, CPLX3, IL18BP, STIMATE, ADAMTS2, PRSS53, DCTN1, APH1B, HAUS2, PPP4R1, FOXJ2, MZB1, NIBAN1, ENTREP1, MYH9, SLCO3A1, SYT17, NXPH3, LTB4R, KIF1A, EDN1, GPATCH3,
TIMM22, RNF10, MYL9, DNAJB14, INO80B, WRNIP1, TMEM265, MYO1E, MYF5, MVP, BAX, MUC6, CDH22, UBR4, PEF1, CNNM2, PEX16, MEGF6, NECAP2, PLXNB2, LIMK2, BRD2, LY96, SEPHS2, CACNA1C,
PINK1, TFAP2A, MYBPC3, TMEM53, ARID3B, NCDN, KIAA0040, BDKRB2, BAMBI, ARHGEF16, OGT, PDXDC1, DDX27, DMWD, CASC3, RRAS, CBX7, DLGAP4, DCUN1D2, HPS1, HECA, VPS8, SRP14, PSEN1, TNS4,
FAXDC2, CPLANE2, SLC38A1, ZSWIM8, HOOK3, RAB11FIP2, GRM3, OPRD1, GADD45B, SIRT2, RHOF, TSPYL2, DIPK2B, PPM1A, ABLIM3, CCDC90B, RPS6KA2, ZFYVE16, EIF2B4, LCAT, PPME1, ASB1, MAFF, PTPN6, VPS16,
DPF2, HIPK1, CCDC186, KCTD2, MAPKBP1, GSDMB, RASIP1, PIEZO2, RAP1GAP2, ARHGEF18, ZNF688, KCND1, ROGDI, CDKN1B, QSOX1, MAGEA9B, ZBTB39, MAN2A1, SGSH, SLC30A3, FST, CETN1, BIN3, RANBP10, IZUMO4,
DVL1, SLC29A3, KIF13B, KIAA0319L, OR7C2, SEC24A, ZNF764, SMPD3, CAVIN3, PTP4A3, TBC1D17, PHC1, ANKRA2, ABCC10, RUNX1, VNN2, WDR44, NGF, PPCDC, P3H1, ACTL7B, ERCC1, TFF2, CLDN5, KRTAP1-1,
IGFBP3, OASL, C4BPA, SLC15A3, H1-0, FAM131A, NPPA, AICDA, GJC2, UBOX5, TP53I3, FAM193A, ZCWPW1, KCTD15, PDE1B, RNF41, KMT5B, RHCE, CATSPERH, HTR6, TRAPPC14, PIM2, ZNF133, IQCC, SMG9,
MLPH, CARD14, TAC3, FEM1C, KIF21B, ACOX3, BEST1, GBA1, VASH1, RAP1B, SPRR3, TSPAN15, TNFSF14, HOXB13, ZNF668, CALCOCO2, PCDHGB5, HSPB3, FCGR1A, FAM114A1, TRIT1, RPS27L, DERL2, DLX2, CYB5R1,
KDM5C, TOB2, BICRA, TPD52L2, SCPEP1, KLF4, PRKACG, DKK3, B4GALT7, ARCN1, STAT2, TCF15, EDEM1, VPS13B, SRP19, SIRT7, RHOD, SLC1A2, RGPD1, LMF1, PLA2G4C, HSFX2, KCNJ5, ADAMTS8, TRMT61A,
ST6GALNAC2, JUND, EIF2B5, NXF2B, SNAPC2, TGFA, CHRNG, KIAA0930, RAB36, EPS8L2, SHBG, ANXA9, BCL2L2, IL25, SLC16A6, SLC26A1, SGTA, DLX5, PACSIN1, P3H2, SETD1A, GPATCH2L, RBP3, PRSS22, ADGRE5,
ATG4A, ESS2, VPS4A, ULK2, COLQ, GPRIN2, HERC6, TINF2, EHD2, UBTD1, SHARPIN, GAREM1, KCNMB1, CPNE7, KLHDC10, SEC62, TACR2, GOLGA8N, FKBP6, WSCD1, SGCD, OGFOD2, DGKG, CYTH1, LOC124906280

Decreased expression (1000):
DCK, CDC20, KIF14, POLE2, PLK1, UBE2C, CDC45, CCNB2, CDK1, CCNA2, STMN1, ASPM, MAD2L1, AURKB, C1QBP, IARS2, MCM3, DLGAP5, PSMG1, BIRC5, TOP2A, TIMM9, CENPA, GINS2, PSRC1,
PBK, CDKN3, KIF4A, CDCA3, NCAPH, AURKA, HJURP, KIF11, KIF20A, CDK4, SPC25, MSMO1, TPX2, PARP1, MCM10, HMMR, SDHB, TRIP13, ASF1B, HADH, TTK, DEPDC1, OIP5, TACC3, NEK2,
FBXO5, LBR, VRK1, KIF15, NCAPG2, NEIL3, INSIG1, RFC2, PIMREG, NT5DC2, HMGCS1, SH3D19, NUP85, KIF23, PAFAH1B3, RFC3, BZW2, ATAD2, CCNB1, TSEN2, CRTAP, DHFR, HSPA8, PCCB, SUV39H1,
CENPU, RPA3, LMNB1, UBR7, NUSAP1, FOXM1, MIS18A, DTL, EXO1, NUP93, HDAC2, CHAF1B, CDC6, MYBL2, HSPD1, RACGAP1, CEP55, PDSS1, NUP205, MSRA, CD320, ALDOC, AXIN1, CDCA4, HMGB2,
MYC, MCM4, MCM6, FANCI, PGM1, KIF18A, GTF2A2, PARP2, MRPL12, PRC1, YKT6, MKI67, ERCC6L, EBNA1BP2, TDP1, OXA1L, CCNF, ENOPH1, TCERG1, SPDL1, TSPAN3, DBF4, NDC80, CYCS, HACD3,
SHCBP1, PRCP, SNRPA, UCHL5, POLR3K, CHEK1, WDR12, CENPN, MNAT1, POLA2, GINS1, PAXIP1, ELOVL6, PPP2R3C, ZWINT, HAT1, PSME1, CDT1, SPAG5, RPIA, FDFT1, FIRRM, PARPBP, LDHD, SOAT2,
PCNA, HOXA5, FEN1, SNRPE, LSM3, DONSON, KIF18B, NCAPD2, MSH2, DSCC1, ITGB3BP, GEMIN2, NDC1, EPB41L2, ZWILCH, RRM1, PYGL, RAD51AP1, TMPO, RRM2, CENPI, FABP5, MCM7, BLMH, CDCA8,
NCAPD3, HNRNPA2B1, BORA, IDI1, MRPS7, MRPL16, TIPIN, CS, MCM5, TROAP, HNRNPF, ZDHHC6, THAP11, COQ3, MELK, DSG2, ANAPC1, TK1, MRPL17, MRPS16, S100A4, CENPF, PCBD1, SNRPA1, DLAT,
PLK4, SKA1, ECT2, AMDHD2, HSPE1, SLIRP, CBR3, CKAP2, FKBP5, SNRNP25, AIFM1, ATP5F1C, MRPL3, RUVBL1, SNRPF, SRSF2, GPHN, DTYMK, MDH1, CRYZ, MRPL42, SMC4, ABCE1, DARS2, NUP43,
DNMT1, MPHOSPH9, SNRPD2, PGAM4, ATP5MC3, CHEK2, CBX3, PGRMC1, HMGCR, CKS2, GTSE1, NUP37, PCLAF, ATP5PO, CKS1B, DNM1L, SDHAF3, ELAVL1, CENPM, TMX1, LSM2, APOO, YEATS4, COL4A1, TFDP1,
PTTG1, CHRNA5, BRIX1, PROS1, OSGEPL1, PSME2, CENPE, PRKDC, ADI1, MRPL39, COL4A2, UXT, CDC25C, ATG5, TCTN1, GPN3, RFC4, KIFC1, ANAPC15, ANAPC10, MRS2, NDUFB6, PAICS, CETN3, NSMCE4A,
PEX3, SLC25A10, UQCRC2, IFRD2, FASTKD3, PDHB, ABCC4, XRCC5, TP53RK, GPD1L, NAE1, CDK2, RESF1, PCDHB11, ECHDC1, PCMT1, CDC123, CCT5, TSPAN6, ERAP2, MTHFD1, GCSH, DEK, BLM, NCAPG,
YARS2, RBMX, TGFBR2, APPL1, KIAA0586, ENO1, GMNN, SLC37A4, TMEM109, HMGN4, TUBA1B, IPO7, LSM6, CDK7, DNAJC9, SINHCAF, VDAC1, TUBG1, RFC5, BRCA1, PTGES3, SELENOT, PA2G4, MPC2, PSMA3,
CTNNAL1, TIMM23, CACYBP, EZH2, PLS1, MSH6, USP39, ARHGAP11A, HNRNPA3, BPHL, CAPRIN1, ORC6, RMND1, AHSA1, RSU1, MPZL1, NOLC1, SLC25A46, CPNE3, CASP8AP2, EML4, NNT, KPNA2, AIMP1, ADH5,
PLA2G2A, WDHD1, CCT4, SSBP1, ZNF83, ANXA2, COMMD10, SCML1, TUBGCP4, PSIP1, BUB1, USP1, NPM1, PRMT3, GRSF1, H2AZ1, SMYD2, GINS3, NDUFS3, POLD1, SUPT16H, DHCR7, PPA2, PFAS, EMC8,
APEX1, LSM5, MTCH2, LAMB1, ITGAE, CHAF1A, NUDT21, DSN1, COX16, SLC25A5, HPRT1, PMS1, PGK1, FXN, CCT8, TRAP1, WDR76, PSMD1, UNG, EXOC5, TKT, HNRNPDL, SYPL1, TRMT5, EXOSC9,
TRIM28, NSDHL, LYSET, TOMM22, NOP16, B4GAT1, KIF20B, ASF1A, TOMM6, VBP1, ACOD1, TAF9B, NPC2, DDX46, SCARB1, SLBP, CENPQ, CDC7, RPP30, NUP54, HMGB1, TRMT11, MRPL15, CCNG1, SCD,
GGH, UQCR10, MOCS2, UBXN8, SLC25A40, ACYP1, PUS1, SKIC8, ATG3, PRR5L, PRKD3, POLA1, GFUS, PHOSPHO2-KLHL23, PTMA, SRMS, CFI, PDCD5, MAT2B, HSP90AB1, NTAQ1, GLB1, LAMC1, NASP, TBP,
NUP107, ARPC5, KNTC1, NIF3L1, FKBP3, HOXD10, ETFB, SCML2, E2F8, PPA1, NUS1, ZNF274, FAM216A, HSPA14, CA9, CDK6, EIF4E, XPO1, DNAJC5, CDC25B, IPO4, CSE1L, HMGB3, RPS6KA3, ISOC1,
NSA2, ABT1, APEH, NUP160, UQCRFS1, NAA15, COA1, LRPPRC, RRS1, C1GALT1C1, GEMIN6, CLN6, ATP5F1B, IMPDH2, TIMM8A, NHP2, ATP5F1A, F2R, HMGN2, ELP4, CENPS-CORT, MRPS35, AFG3L2, ANP32E, ACSL3,
DCTD, HEATR3, OXCT1, TUBB, ZMYM1, LDHA, RMI1, BCS1L, HMGN1, PRMT1, KIF22, UGP2, FAR2, NAT10, BARD1, LSM4, JPT1, NUBP2, PDCD2, RAN, MEMO1, TUBGCP5, ACLY, BAZ1A, EEF1E1,
LRIG1, DDX50, TCTN3, AK4, UBE2S, CISD1, PCOLCE2, RAD54B, CUTC, CYREN, FKTN, AKT1, MED21, ENPP2, LARP7, CBFB, CCNC, LOC112694756, EXOSC8, ARPC1A, SRSF7, ZFYVE21, BRCC3, NR2F2, COQ6,
XRCC6, NDUFA10, RBBP7, ELOVL2, OXSM, NUDT6, NETO2, CKAP5, PAK1IP1, HELLS, SRP9, SAP30, PRCC, UTP20, CCT2, AIDA, ANAPC5, HSD17B12, MRPL23, UQCRC1, NIPSNAP1, SEC23A, TRH, VANGL1, COQ2,
POP5, UBA2, EIF2S1, HNRNPD, ORC3, UBE2N, ADD3, TIA1, SIGMAR1, YAF2, POLR2K, LIPT1, TP53, IL1RAP, PEBP1, NSMAF, COASY, EVL, ATP5PF, CCT6A, PSMD14, MTPAP, QRSL1, SMIM8, SIVA1,
BACE2, NUP155, STOML2, HEATR1, PSMG2, VPS26C, PDHA1, NFYB, PSMD8, ARL6IP1, TCOF1, NEMP1, SMARCE1, NME4, DUT, MTERF3, TSFM, HOXA2, KDM1A, ERGIC2, PSMA1, NUP62, TWSG1, SEPHS1, EIF3K,
CEP192, HDDC2, HAVCR1, LYPLA1, CD58, G3BP1, TCP1, SMARCC1, FCF1, TOMM20, HNRNPAB, TUBB4B, YWHAH, NDUFAB1, BRD7, B4GALT6, HSP90AA1, SDHC, TUBA1C, POLK, RPP40, JPT2, GDI2, PFKP, SRSF3,
ANP32A, HAUS4, MRPL19, WDR43, FOXRED2, PDE3B, EIPR1, MTIF2, PSMD6, RAB33B, ASCC3, DZIP1, SLC27A2, BAG2, MCMBP, SULT1E1, ECI2, SEH1L, BCKDHB, NME1, PALS1, BID, INCENP, TFB1M, RUVBL2,
GATC, RCAN2, SDHD, NUCKS1, TMEM38B, SNUPN, GPSM2, MLH1, FBL, BLVRA, SLC25A3, MAPKAPK3, EPHB2, NDUFB3, LGR4, SLC35F2, MRPS30, MRPS27, ADGRB3, AUNIP, LTF, NAALAD2, FABP1, MAPK9, DBR1,
GALP, CCNE2, CENPX, RNASEH2A, GLRX5, SF3A3, ENY2, NUTF2, FN3KRP, U2SURP, SUCLG2, DNMT3L, CENPC, SRSF1, CCT7, LCP2, SOCS5, XPNPEP1, FHL5, NDUFV2, ETFA, DDIT4, MRPL58, SSRP1, RPL39L,
ZNF207, DDX1, LDLR, SET, TRAIP, SRRM1, MBIP, GART, SQLE, TFB2M, SUV39H2, CYP51A1, TOP2B, THOC7, EIF3E, GTF3C3, PHB1, NMD3, KRT20, NLRP2B, SSR3, WARS2, EIF4A3, GCA, BUB1B,
PPP2R5D, AGMAT, TYMS, LAPTM4B, ARHGDIB, CD34, MFF, MCM9, URI1, OLA1, RIPPLY2-CYB5R4, ASB9, DDX39A, PRPF4, IMMT, TYRP1, CD46, PPM1G, PLP1, GEMIN4, RAB27A, PHKB, SF3A1, GNAQ, RBMS1,
CPVL, PTK2, KIFBP, HNRNPR, ANO10, CDKAL1, BCCIP, ITFG1, RFWD3, SLC39A4, NDUFS1, CGREF1, PRMT5, PPIH, CPSF6, CAPN15, REEP5, STIL, TCF21, NELFCD, APIP, COMMD8, LAS1L, POLR2F, PCBP1,
DPY19L4, HS3ST3A1, SYNCRIP, SRPK1, THEM6, WEE1, TLCD3A, NARS2, TMEM126B, ERG28, FUS, SMYD3, HSF2, RANBP1, PXMP2, GLRX3, CDC25A, HIGD1A, RPP25, DNAAF2, ADISSP, TMEM14B, LARS2, TPK1, NOAZFP,
TOMM34, NDUFAF4, YME1L1, SLC2A4RG, ANKRD28, IL13RA2, CUL1, MDC1, TMEM243, ADSL, RPAP3, TPR, DCTPP1, ECHS1, BMPR1A, CBR1, PAQR4, TFAM, ATP5MC1, SLC35A5, SRSF10, PHTF2, PLN, TUBGCP3, RPRD1A,
SLC38A6, ATP5PB, GSTO1, CR2, ETV1, TRIM9, SLC29A2, POLE3, CLNS1A, IMPDH1, ATRAID, MBNL1, SKP1, VWA8, NDUFAF3, HSDL2, MPHOSPH10, PSMA2, GPC3, ZSCAN5A, APRT, ARHGAP15, MRPS34, LANCL2, GGCT,
GDE1, NPM3, SRSF6, PLCE1, SNX5, CNOT8, TRMT61B, MAK16, PPARG, BTBD1, GRID1, GATA4, NOL11, SSB, PRPF8, GTF3C4, TRA2B, PIGZ, FASTKD1, ERLIN1, PRDX3, DPYD, SLC19A1, PIGN, QARS1,
SRP72, ATIC, SNRPG, RAI1, EGR1, COX11, PKP2, NFU1, CHL1, ACTR6, GNPDA1, SNRNP40, NOL8, EPS8, CD302, SNRPC, NOP56, CKLF-CMTM1, NIPSNAP2, API5, CCDC102B, EID1, GPR88, WDR77, AUH,
ANKRD10, ERH, NCBP1, SEPTIN7, PMPCA, RBL1, ATAD5, FASTKD2, IPO5, DHX29, CHORDC1, NCBP2, FAM3C, WT1, COX5A, TMEM97, CLCC1, SERBP1, SRSF9, ITGB6, ATP1B1, ACSM3, SLC26A2, ACP6, FLOT2,
WDR82, GUF1, BCAP29, DCPH1, SYBU, PALB2, TMEM33, CHPT1, EIF2B1, UBE2E1, FKBP1A, GLO1, MRPL18, PSMA6, S100B, APOA1, LGALS14, MRPL35, NIT2, INPP4B, DEAF1, NUBPL, ACY1, ITK, HACD2,
MDFIC, MED28, PDIA6, TMX2, TEX30, CEP43, MLLT10, UBE3C, SUCLA2, SUB1, RAD51, CSTF2, GYS1, PRKCH, PRDX4, POLR1F, MTREX, RNPEP, ENG, NFKBIA, SLC5A6, CSPG5, MTX2, NPR2, LAMP5
